Organism: Homo sapiens
Source: Enrichr library LINCS L1000 Chem Pert
Set type: genes differentially expressed after treatment with a drug or compound
Resource: https://clue.io/

Up-regulated or higher (60):
AAK1 ACTL7A ADD3 ADH5 AKAP13 ANAPC5 APRT ATAD2 ATP2A3 BIN3 CCHCR1 CCKBR CD33 CD4 CDKN1C CEP57 COPS7B COPS8 COX7B DDX19A DICER1 DNTTIP2 EDA EXT1 FAM234B
FBXO9 FUBP1 GGCX GPRASP3 GUF1 HNRNPH2 IPPK KIAA0894 KLHL27 KLHL35 LAMA4 LIN7A LMO4 MAPRE3 MYBL2 NPM1 NR0B1 NR0B2 OR10J1 PAGR1 PLA2G2E PVR STX1A SULT1E1 TALDO1
TANC2 TCP10L3 TPI1 UBR7 VIPAS39 WNT7A ZSWIM1 ZWINT ZXDB ZXDC

Down-regulated or lower (61):
- FLJ42627 (uncharacterized LOC645644)
- AKR1A1 (aldo-keto reductase family 1 member A1)
- HEATR1 (HEAT repeat containing 1)
- CDH6 (cadherin 6)
- ASPH (aspartate beta-hydroxylase)
- CAB39 (calcium binding protein 39)
- ENDOU (endonuclease, poly(U) specific)
- CCL5 (C-C motif chemokine ligand 5)
- KIF5C (kinesin family member 5C)
- SLC5A6 (solute carrier family 5 member 6)
- COPZ2 (coat protein complex I subunit zeta 2)
- DICER1 (dicer 1, ribonuclease III)
- ECEL1 (endothelin converting enzyme like 1)
- CALM1 (calmodulin 1)
- AQP1 (aquaporin 1 (Colton blood group))
- HLTF (helicase like transcription factor)
- EHMT1 (euchromatic histone lysine methyltransferase 1)
- IDE (insulin degrading enzyme)
- XBP1 (X-box binding protein 1)
- CDK7 (cyclin dependent kinase 7)
- HEMK1 (HemK methyltransferase 1, mitochondrial release factors N(5)-glutamine)
- CACNA1I (calcium voltage-gated channel subunit alpha1 I)
- BBS4 (Bardet-Biedl syndrome 4)
- ATP2A3 (ATPase sarcoplasmic/endoplasmic reticulum Ca2+ transporting 3)
- NCKAP1 (NCK associated protein 1)
- ADAR (adenosine deaminase RNA specific)
- HEBP1 (heme binding protein 1)
- PXN (paxillin)
- GPC1 (glypican 1)
- APBA1 (amyloid beta precursor protein binding family A member 1)
- COG7 (component of oligomeric golgi complex 7)
- AGRN (agrin)
- AKR1C1 (aldo-keto reductase family 1 member C1)
- NPHP4 (nephrocystin 4)
- C11orf71 (chromosome 11 open reading frame 71)
- BAG4 (BAG cochaperone 4)
- CAPG (capping actin protein, gelsolin like)
- CDK6 (cyclin dependent kinase 6)
- ILK (integrin linked kinase)
- NPHS1 (NPHS1 adhesion molecule, nephrin)
- AKIRIN2-AS1
- SH3BP5 (SH3 domain binding protein 5)
- ARHGAP28 (Rho GTPase activating protein 28)
- ACSBG1 (acyl-CoA synthetase bubblegum family member 1)
- GTF2E2 (general transcription factor IIE subunit 2)
- CAT (catalase)
- C10orf95 (chromosome 10 open reading frame 95)
- CHRNA3 (cholinergic receptor nicotinic alpha 3 subunit)
- PPARG (peroxisome proliferator activated receptor gamma)
- BNC2 (basonuclin zinc finger protein 2)
- ARID5B (AT-rich interaction domain 5B)
- FPR2 (formyl peptide receptor 2)
- ATP2C1 (ATPase secretory pathway Ca2+ transporting 1)
- REX1BD (required for excision 1-B domain containing)
- CDK10 (cyclin dependent kinase 10)
- BTBD3 (BTB domain containing 3)
- ERAP1 (endoplasmic reticulum aminopeptidase 1)
- PPID (peptidylprolyl isomerase D)
- BBX (BBX high mobility group box domain containing)
- HLF (HLF transcription factor, PAR bZIP family member)
- DOCK9 (dedicator of cytokinesis 9)

Gene list: CPC017 A549 6H-pp 2-10.0
